Gene list: Avicin-G
Species: Homo sapiens
Database: Enrichr library LINCS L1000 Chem Pert Consensus Sigs
Set type: genes differentially expressed after treatment with a drug or compound
Resource: https://maayanlab.cloud/sigcom-lincs/#/Download

Up-regulated or higher (248):
TAF9, ESF1, CDV3, TUFT1, PUS1, IFRD1, GADD45A, CD83, L1CAM, WAC, TNFAIP3, NOLC1, HBEGF, NR4A2, RNPS1, LGALS3, DCBLD2, RBM15, NUP62, RIF1, SLC6A14, AIM2, IGF1R, EPHA2, CHERP,
DNAJA3, HLA-DPA1, NUP58, IRS2, DCLK1, WAPL, KLF4, MYC, YRDC, TFAP2C, PDLIM2, TMEM11, ZIC1, RNF167, SQSTM1, HDAC9, IGF2BP3, FKBP11, SLC20A1, ESR1, CXCL8, ING3, ENTPD6, MAFB, UPP1,
TRIP6, GPRC5A, RGS16, THAP11, KRT6A, SPRR1B, ARMCX1, FRZB, DEFB4A, AVPI1, TMEM268, PPRC1, NOP16, GABPB1, CXCL1, CXCL3, HNRNPAB, SIRT1, TIPARP, SLC16A6, CRY1, FRS2, HSPB8, DLX2, RRP15,
F2RL1, PTHLH, TLR4, CCNL1, GAL, SCD5, CNBP, POP7, DUSP5, DUSP6, SEL1L3, ASPA, SMNDC1, IFI16, HEY1, ELOVL5, EREG, SERTAD2, FOXJ3, STK10, CDH1, EDNRB, FXYD6, JAG1, CYCS,
ADRM1, WDR43, DUSP4, RRAS2, FOSL1, CREBBP, CHORDC1, GCH1, ZNF721, HMGB2, ODC1, SCG2, CXCL13, CSNK1E, MYH11, GPX3, TICAM1, SOX17, TRIM36, MAK16, MEX3C, TRAF4, MT1E, SNAI2, OASL,
KEAP1, NOAZFP, SLC3A2, RALA, CXCL2, STC2, CYP1A1, MAN1C1, ZNF160, DDX39A, SCO2, ZNF165, HMOX1, SAMD4A, HIVEP1, SLC35F2, KLK10, AKAP12, IL6R, CDC25A, KLHL21, RPP38, ZFP36, CCL20, FGL2,
NOTCH2NLA, PEG3, ISG20, ASPN, PNO1, DDIT3, APOBEC3A, NDUFAF4, CTH, SCAND1, SCUBE2, RMC1, NPC1, DNAJC2, NKX3-1, TACSTD2, CGA, JUN, PPP1R15A, ZMYM2, EIF5A, NRN1, PPP2R2A, STAM, BTG2,
BRD2, IL13RA2, MTPAP, ZCCHC8, DNMBP, MAD1L1, ZNF331, CYBA, PHLDA2, PSMC3IP, RSAD2, SERPINB8, SERPINB2, FOSB, BYSL, IER5, GTPBP4, TSC22D2, PFDN2, CEBPG, CXCL14, QTRT2, GFPT2, RNF138, NAMPT,
PMAIP1, CCN3, DUSP1, RRAD, CDKN1A, INSIG1, IL6, WFDC1, WEE1, PER2, RBPMS, PTGS2, DDX21, RABGGTB, NXN, TSC22D3, NOTCH1, PPIF, EGR1, BMP2, IER3, DFFB, MBP, HERC5, FOXD1,
CLU, NGDN, ZNF589, GNA13, BTG3, TRIB3, KLF6, PIM2, FUS, FASTKD5, CHD1, ZHX2, XBP1, SNRPD1, NOC3L, ATF3, MSLN, TFPI2, RRN3, NXT1, PUM3, GEM, TJP2

Down-regulated or lower (246):
ABCB7, ABCC3, ACACA, ACSL1, ACSL5, ADD3, ADH5, AGPAT1, AGRN, AGT, AKR1A1, AKR1B10, AKR1C1, AKR1C2, AKR1C3, ALAD, ALCAM, ALOX5, ALOX5AP, ANO10, AP2B1, APLP2, APOH, ASCC3, ASPH,
ATP5PD, ATRX, BECN1, BID, CA12, CA2, CALM3, CANX, CBX5, CCN2, CCNG1, CD164, CDC25B, CERS6, CFH, CFI, CHI3L1, CHN1, CIT, CLTC, CNN3, CNOT8, COL1A2, COL3A1, COL5A2,
COPG1, CREG1, CRLF1, CSF1R, CST1, CUL4B, DAP, DAPK1, DGLUCY, DHCR24, DHCR7, DHRS3, DLC1, DLD, DPP8, DPYSL2, ECI2, EFCAB11, EFNB3, EIF5, ELP1, ENPP2, ERBB2, ERMP1, F13A1,
FADS2, FAM114A1, FAM13A, FAR2, FCGR2A, FGA, FGB, FGG, FGL1, FLNB, FLT1, FOCAD, FSTL1, FTO, FUT8, G6PD, GALNT10, GATM, GDE1, GLB1, GLT8D1, GLUD2, GM2A, GMPR2, GNPAT,
GPD1L, GPI, GPX2, GRN, GSDMB, GSTM3, HACD3, HAUS4, HMG20B, HMGB3, HMGCS2, HMMR, HOXC6, HPGD, HS2ST1, HSD11B1, HSD17B4, HSDL2, HUWE1, IARS2, IDH2, IGFBP6, IPO13, ISLR, ITGA6,
ITGB1BP1, ITGB2, ITGB3BP, KDELR1, KIF20A, LAMB1, LAMC1, LASP1, LOXL2, LYZ, MAGEA3, MAGED1, MAN2B1, MAOA, MATN2, MDFIC, MDH1, MKNK1, MLEC, MMD, MME, MMP12, MMP7, MPP1, MTUS1,
NBEA, NID2, NIPSNAP1, NNT, NQO1, NREP, NRGN, NRP1, NT5DC2, NXT2, OLA1, P3H1, P4HB, PAPSS1, PCOLCE, PCTP, PDE6D, PDGFD, PDHB, PDIA4, PDIA6, PFKM, PHKB, PI4KA, PIK3C2B,
PKM, PLCB1, PLIN3, POLE2, PPA2, PPP2R3C, PPP2R5A, PRAME, PRKACB, PRKAR2B, PRKCA, PRKD3, PRKDC, PRUNE1, RBBP4, REEP5, RELN, RHOA, RPN2, RPS6KA1, RTN2, RTN3, SCD, SCPEP1, SDC2,
SEC23A, SEMA3C, SERPINA1, SERPINE2, SLC2A5, SLC35E2B, SLC4A1, SMYD3, SORL1, SPARC, SPINK1, SPON2, ST6GAL1, SYNM, TARBP1, TBL1XR1, TCN1, TF, TGFBI, TGM2, THYN1, TK1, TMEM106C, TMEM123, TMEM135,
TMEM164, TMT1A, TOP2A, TOX3, TPD52L1, TPGS2, TSPAN4, TTC3, TWF2, TXNDC9, UBQLN2, UBR7, UCHL1, UCP2, UGT2B28, UROS, VAMP7, VWA8, WDTC1, WNT5A, ZMAT3
